Organism: Homo sapiens
Source: Enrichr library LINCS L1000 Chem Pert Consensus Sigs
Set type: genes differentially expressed after treatment with a drug or compound
Resource: https://maayanlab.cloud/sigcom-lincs/#/Download

Up-regulated or higher (245):
ABCC5, ABHD3, ABHD4, ACSS3, ADCY7, ADM, AGO2, AIM2, AK1, AKR1B10, AKR1C1, AKR1C2, ALOX5, AMDHD2, ANP32B, AQP3, ARL4A, ARPC5L, ASF1B, ASNS, ATAD2, ATF3, AURKB, BAG3, BATF3,
BIN2, BLVRB, BMP7, BRMS1, BRPF1, C1QA, C1QB, CA2, CASP10, CCDC59, CCDC86, CCNB2, CCNE1, CCT5, CD163, CD2, CD300A, CD48, CD83, CDC25A, CDC25B, CDC42SE1, CDC6, CDT1, CEBPG,
CHAC1, CHAF1A, CHI3L1, CHI3L2, CHMP6, CHST11, CKS2, CLEC2B, CNPY3, COL6A2, COLGALT2, CPVL, CTSE, CTSW, CXCL1, CYBA, CYP1B1, DCLRE1C, DDIT4, DHDDS, DKK1, DNAJB1, DNAJC9, DPM2, DRC9,
DSG3, DUSP2, EEIG1, EIF5, ELL2, ELOA, EMC3, EXOSC9, F3, FABP5, FABP7, FBP1, FCGBP, FCMR, FGF2, FKBP11, FOSL1, FOXC1, FPGS, FST, FTH1, FZD7, GAL, GATAD2A, GCLM,
GFPT2, GLUL, GNLY, GPRC5A, GZMA, HACD3, HAS2, HBB, HBD, HBEGF, HERPUD1, HLA-DQA1, HMOX1, HSP90AA1, HSPA1A, HSPA2, HSPA5, HSPA6, HSPA8, HSPB8, HSPH1, IER5, IFRD1, IFRD2, IGHMBP2,
IL10RA, IL13RA2, IL16, IL2RB, IRAK1, ITGB6, JMJD6, JPT1, KCTD5, KLHL21, KLRB1, KRT16, KYNU, LCN2, LCP1, LOX, LTF, LY6D, MAFB, MAFG, MAL, MAP2K2, MCM10, MCM5, MCOLN1,
ME1, MICALL1, MICB, MLC1, MMP3, MOXD1, MRPS16, MRPS7, MSRB1, MYBL2, MZB1, NCLN, NHERF1, NMB, NPL, NQO1, NQO2, NUP85, OAZ1, ODAM, OIP5, PAX6, PDZK1IP1, PGC, PI3,
PIAS2, PKMYT1, PLAC8, PLAUR, PLBD1, PMP2, PMP22, POLR2I, POPDC3, PPIF, PRDX1, PRF1, PSMC3IP, PTGES, PTPRCAP, PTX3, RAB5IF, RAD51, RAD9A, RBM14, RBM38, RGS2, RUNX3, RXRA, S100A12,
S100A2, S100A9, S100B, S100P, SEC16A, SEMA4D, SERPINB4, SFN, SIDT1, SLC1A3, SLC31A1, SLC3A2, SLC7A1, SLC7A11, SLC7A5, SPINK2, SPOCK2, SPOUT1, SPR, SPRR3, SRM, SRRD, SUV39H1, TALDO1, TATDN2,
TENT5A, TENT5C, TEX30, TFRC, TIPIN, TMPRSS11E, TPD52L2, TUBA4A, TUBB2A, TUBB3, TUBB4B, TUBB6, TUBG1, TXN, UBE2S, UCHL1, WNT5B, ZC3HAV1, ZIC1, ZNF473

Down-regulated or lower (247):
MXRA5, PLA1A, RGS5, PLXNB1, SPON1, TOX3, RAB40B, ST6GAL1, TCF4, ISYNA1, APOH, OLFM4, ID4, CALD1, KRT23, AREG, BGN, THBS2, DDHD2, KRT7, TLR4, CXADR, IFI44L, MN1, KDM3A,
PCNA, PTBP2, RAI2, LAMA5, TNNT1, CD200, FHL1, ZKSCAN1, VTCN1, SCNN1A, GAS1, CXCL11, CYFIP2, ORAI3, TRIM22, TSPAN12, RNF128, IGF1, MGP, IFIT1, CFB, DHRS1, SOX4, REEP1, TIA1,
NDUFA5, COL10A1, TNFSF10, ZNF652, ETS2, EHD3, NOTCH2, HERC6, BTG1, LAP3, ACKR3, FNBP1L, PJA2, ANXA4, CHRDL1, ATP8B1, FGA, FGB, SORBS2, MEIS1, PLPP1, TFF3, GUCY1A1, MTUS1, PDCD4,
JMJD1C, GBP1, TNS3, IRS1, CSRP1, PEG3, LDOC1, PDGFC, TUBA1A, DTX4, PLXNB2, ALCAM, MX1, PDGFRL, AKT3, ZBED2, RTN2, PAK1, PFKM, PLCB4, SCGB2A1, SEC23A, LYPLA1, LDHB, PDGFD,
NTS, STAR, CLIC5, ASPN, PLN, ETNK1, CIAO3, OAS1, CXCL10, ST6GALNAC5, STON1, ANKRD6, PHYH, LAMP5, MTMR11, PNMA8A, SLC12A2, ABAT, GREM1, MAGEF1, PSMB9, DEPTOR, RAPGEF5, IFIT3, KRT81,
PLAT, AHR, MARCKS, COMP, ZNF226, FBXL5, SP100, FILIP1L, SRGN, OAS3, IFIH1, ADCY1, RARRES2, VEGFC, GSTA1, LGALS3BP, F12, BEX1, NT5E, SMYD3, PRAME, CLNS1A, ABCG1, ADGRG6, GABBR1,
MAMLD1, HDAC9, ORM1, SFRP4, LY75, GULP1, PBX1, TPM2, CDH17, GPNMB, LRRC37A3, TSC22D1, DDX60, PLAGL1, ARMCX2, CDC42EP3, NREP, LRRC17, CHST1, NARS2, VIM, PPP1R13B, CCNG2, SLC16A4, APOLD1,
PCP4, ZBTB18, PYCARD, SCGB1D2, TKTL1, PON2, PFKL, SYT1, IFI6, CD93, FGG, F2R, NPIPB3, SFRP1, TFF1, DPYSL3, CLDN3, MAF, SLC26A2, PAPSS1, CDH1, SCGB2A2, LANCL1, PCK1, C2CD5,
SGCE, TMPRSS3, POSTN, FGL1, PTGIS, SPARC, TRPM4, RSF1, ARHGAP29, UVRAG, IRF9, INHBB, HADHB, FAM13A, LXN, KRT8, KCTD14, RIN2, MID1, CARD10, NFIB, STEAP1, SH3BGRL, BCHE, SULF1,
F2RL1, BAZ2B, JUP, MAGED2, APOD, SLC3A1, SCG5, ARMCX1, ADD3, PCLO, HAL, AOC3, EFNA1, BICC1, ISG15, DGLUCY, FLRT3, MATN2, KLHL24, SINHCAF, ADGRF5, B4GALT6

Gene set: AEG-3482
